# TBK1 knockdown human GSE17643 sample 1890

Organism: Homo sapiens
Source: Enrichr library Gene Perturbations from GEO
Set type: genes differentially expressed after knockdown, knockout, mutation or overexpression of the named gene
Resource: http://www.ncbi.nlm.nih.gov/geo/

Up-regulated or higher (329):
ACAT2, ACOT7, AHNAK2, AIMP2, ALDOA, ANXA1, ANXA2, ANXA2P2, AP2S1, APEX1, ARL6IP5, ATOX1, ATP5F1A, ATP5MC1, ATP5MC3, ATP5MF, ATP5MG, ATP5MJ, ATP5PB, ATP5PD, ATP5PF, ATP5PO, ATP6V0B, ATP6V0C, ATP6V0D1,
B2M, BANF1, BASP1, BCAP31, BEX3, BLCAP, CALR, CCND3, CCNG1, CCT3, CCT5, CD24, CD59, CD63, CD81, CDK2AP1, CFAP20, CFL1, CHCHD2, CIAPIN1, CIB1, CKAP4, CKMT1A, CKS2, CLIC1,
CLTC, CMTM6, CNOT7, COA3, COX4I1, COX6A1, COX6B1, COX6C, COX7A2, COX7B, COX7C, COX8A, COXFA4, CRELD2, CSTA, CTSC, CUTA, CYB5R3, CYCS, DAD1, DAZAP2, DBI, DCTPP1, DEK, DHCR24,
DHCR7, DSTN, DYNLL1, DYNLRB1, DYNLT1, EEF1D, EIF3K, EIF4A1, EIF4A3, EMP3, ETHE1, FABP5, FAM111A, FAM32A, FAT2, FAU, FERMT1, FGFBP1, FSTL1, FTH1P5, FTL, FZD6, GGCT, GINS1, GINS2,
GNG5, GOLGA7, GOT2, GPX1, GPX3, GSTO1, GSTP1, GTF3A, H2AZ1, H2BC12, H3P6, HARS1, HIF1A, HIGD1A, HIGD2A, HMGA2, HMGN3, HMGN4, HSBP1, HSD17B10, HSP90AA1, HSPA1A, HSPA8, HSPE1, IFITM2,
IFITM3, IRAK1, JPT1, KDELR2, LAMC2, LAMTOR5, LAPTM4A, LASP1, LDHA, LDHB, LGALS1, LIPA, LYRM4, MAGED1, MANF, MAPRE1, MCM6, MDH2, MEST, MGST3, MIF, MIR1244-3, MLLT11, MORF4L1, MORF4L2,
MPRIP, MRPL49, MRPL58, MRPS28, MSMO1, MSN, MTCH1, MTCH2, MYL12B, MYL6, MZT2A, NBPF10, NBPF15, NCOA4, NDFIP1, NDUFA1, NDUFA6, NDUFAB1, NDUFB1, NDUFB2, NDUFB3, NDUFB4, NDUFB6, NDUFS5, NEDD8,
NFKBIA, NGRN, NOP10, NPC2, NPM1, NPTN, PANK2, PARK7, PCLAF, PCNA, PDLIM1, PEBP1, PFDN5, PGAM1, PHB2, PIP4K2C, PLAU, PLEK2, PLP2, PLS3, PMPCB, PNP, POLR1D, POLR2G, POLR2L,
POMP, PPIA, PPIF, PPP2CA, PRDX1, PSMA6, PSMB1, PSMB3, PSMB4, PSMB6, PSMB7, PSMC5, PSMD10, PSMD14, PSMD2, PSMD6, PSME2, PTDSS1, PTMA, PTMAP5, PTTG1, PUDP, QARS, RAB13, RAB38,
RAB5IF, RAB8A, RBX1, REXO2, RIN2, RPL10, RPL19, RPL22, RPL28, RPL34, RPL35, RPL36, RPL36A, RPL39, RPS13, RPS15, RPS15A, RPS20, RPS21, RPS24, RPS26, RPS27, RPS27L, RPS28, RPS29,
RTRAF, S100A10, S100A11, S100A2, SAA2, SAE1, SDC1, SDC4, SDCBP, SEC11A, SEC61B, SELENOW, SEM1, SEPTIN7, SERPINH1, SF3B5, SFN, SKP1, SLC25A6, SLC39A6, SLIRP, SNRNP25, SNRPB, SNRPD2, SNRPD3,
SNRPG, SNU13, SNX3, SNX6, SNX7, SOD1, SQOR, SSR2, STARD7, STRA13, SUMO3, TAGLN2, TALDO1, TFRC, TGFBI, TIMM8B, TIMP1, TMA7, TMEM14A, TMEM258, TMEM97, TMSB10, TMSB4X, TOMM6, TOMM7,
TPI1, TUBA1B, TUBA4A, TUBB, TUBB3, TUBB4B, TUBB6, UBA52, UBB, UBE2D3, UBE2N, UBL5, UQCC1, UQCR10, UQCR11, UQCRB, UQCRFS1, UQCRH, UQCRQ, VAMP3, VAMP8, VDAC3, VIM, VOPP1, VPS26A,
XRCC6, YTHDF1, YWHAH, ZNHIT1

Down-regulated or lower (271):
CCT6A, PPCS, RPL13A, NDRG1, SLC6A8, SAT1, PA2G4, RPS16, GJA1, GNAI3, RTN4, XPOT, LGALS3, EIF3E, HNRNPR, NAP1L4, DCXR, SCD, ARPC2, MKNK2, CPNE3, LOC100505584, ARPC1A, MYC, SLC38A2,
FN1, GNAS, YBX1, SRSF4, SERPINE2, ASS1, RPLP0, SSRP1, ATP5F1E, SRSF2, PKP3, PABPC1, CLINT1, NOLC1, EIF5A, PABPC3, HNRNPA0, SEPTIN2, TXNL1, CSNK2A1, RPN2, LSM4, TCOF1, IER3, CCNC,
RPL13AP6, SETP4, HMGB1, CBFB, COASY, APLP2, YTHDF2, CAPNS1, GARS1, DUSP1, PLEC, RPS2, PSAP, HMGB2, GAPDH, COL17A1, RPL5, ANP32B, THBS1, EEF1B2, CLNS1A, RAD23A, ATF3, H1-0, IMPDH2,
GTF2H3, RPL21, ZWINT, SERBP1, TARS1, ITGB4, CCND2, HNRNPC, FLNA, RPL14, GADD45A, UPP1, ZNF146, EIF4A2, MT1F, G3BP1, GLO1, RRM2, RPL10A, U2AF1, MT1H, CRK, ADAM15, RPL37, TOMM20,
HNRNPA1P10, SEC61A1, UBC, STOM, PSMA7, RPL27, DDX21, KDELR1, MRPS33, IGF2BP2, SNHG17, BLOC1S5, KPNA2, NACA, RPL18AP3, MRTO4, EPRS1, DDIT4, STK24, TCEA1, GLUL, TMEM14B, H4C3, SOWAHC, PSAT1,
EEF1A1, SLC3A2, KRT17, HNRNPAB, CPNE1, KRT6A, EIF1, RPS6, BZW1, ACTB, TNFRSF12A, YBX3, TXNIP, CTNNB1, RPS5, MRPL35, FAM120A, GNL3, CLDN7, MCM3, ATF4, SRSF3, FKBP5, TOP1, BLMH,
RAN, RPS7, RPL6, PALLD, NBPF20, MT1HL1, RPL12, PCBP2, NUTF2, RPL9, RPS19, TPT1, FOLR1, RPS3, UBE2C, SLC7A5, EIF6, NONO, HMGN1, KRT7, RLIM, MOCOS, NAP1L1, DKC1, BLTP2,
RPS8, SUCLG1, PPP1CA, EEF1G, NUCLEOLIN, MT2A, CEBPB, ADSL, PPA1, YWHAZ, SEC61G, PMEPA1, PKM, PTGES3, CCNI, ADAR, ZYX, C6orf62, UBE2D2, MFN2, RPL23, RPSA, ODC1, HNRNPL, KPNB1,
MT1X, HUWE1, PXN, FASN, CTCFL, CNBP, CSDE1, RPS3A, DDB1, RACK1, SRPRA, ETF1, SEPHS2, SET, YWHAB, MAP1LC3B, HLA-E, H3-3B, KRT6B, EGR1, EEF2, GNPDA1, MT1G, H1-10, ATIC,
YWHAE, DPM1, EIF2S3, RPL11, RPL3, NDUFA13, HNRNPU, EIF4H, GANAB, HSPA9, STT3A, ITCH, HNRNPF, EIF3A, SNRPF, RDX, KPNA6, ASNS, EIF3D, TMBIM6, CDCA4, RPL8, PNRC2, ZC3H15, CANX,
RPS4X, GNAI2, IER2, KCTD5, IARS1, ATP6AP2, SNHG32, PRPF40A, BTF3, KRT5, RPL37A, MT1E, RND3, SNRPB2, AHNAK, SCRN1, HSPA5, SYNCRIP, ATP5F1B, TRIB3, SINHCAF

Study: GSE17643
